Organism: Mus musculus
Source: Enrichr library RNAseq Automatic GEO Signatures Mouse
Set type: genes differentially expressed between conditions of a GEO RNA-seq study

Up-regulated or higher (250):
2900026A02Rik, Aars1, Aco2, Acsl6, Actr3b, Agap1, Aldh18a1, Aldh1l2, Angptl6, Asns, Atf3, Atf4, Atf5, Avil, B2m, Bbc3, Bcat1, Bin1, Brca1, Brca2, Btg3, Cars1, Ccl1, Ccl22, Cd69,
Cdc7, Cdca2, Cebpb, Cebpg, Cfap20dc, Chac1, Chaf1b, Chchd10, Chchd2l2, Cldn12, Cldn7, Clic4, Cnksr3, Cox6a2, Csf2, Ctc1, Cth, Cx3cr1, Cyb5r1, Cyp11a1, Dtl, Dusp6, Eef1a1, Eef1b2, Ehd1,
Eif3c, Ell2, Enah, Eprs1, Ergic1, Evi2a, Evpl, Faf1, Fancd2, Fbxo2, Ffar4, Fgf13, Fgf2, Filip1l, Foxp1, Fsd1l, Gal, Galnt3, Garin3, Gars1, Gcsh, Rgs16, Ghitm, Glce, Glrp1,
Gm10275, Gm15500, Gm7536, Gpbp1, Gpr83, Gpt2, Gtf2a1, Gtpbp4, H1f10, H2-D1, H2-K1, H2-Q4, H2-Q6, H2-Q7, H2-T10, H2-T22, H2ax, Hax1, Hdgfl3, Herpud1, Hrh3, Hsd17b1, Hspa9, Hspe1, Iars1,
Ier5, Ifi30, Ifrd1, Il1a, Il1rn, Inhba, Ipo5, Irf2bp2, Irs2, Kctd15, Klf10, Larp1b, Lhx6, Lonrf3, Lta, Map1b, Mars1, Med7, Mical2, Mpzl1, Mthfd2, Nars1, Nckap1, Ncoa7, Nek6,
Nfe2l1, Nfix, Npm3, Nrm, Nrp1, Nupr1, Oat, Pacsin2, Papss2, Parvg, Pck2, Pdcd1lg2, Pdcd2, Pde4dip, Penk, Phgdh, Phyhd1, Pip4k2a, Pkhd1l1, Plagl1, Plagl2, Plekhf2, Plk2, Plscr1, Plxnd1,
Prkd3, Prps1, Psat1, Psph, Psrc1, Ptp4a3, Lars1, Ptprj, Pycr1, Rack1, Rnf180, Rpl13, Rpl13a, Rpl17, Rpl18a, Rpl19, Rpl21, Rpl22, Rpl23, Rpl23a, Rpl27a, Rpl30, Rpl32, Rpl34, Rpl37a,
Rpl39, Rpl4, Rpl9, Rplp1, Rplp2, Rps10, Rps11, Rps12, Rps12-ps3, Rps14, Rps15, Rps18, Rps19, Rps23, Rps23-ps1, Rps24, Rps3, Rps3a1, Rps4x, Rps5, Rps6, Rps7, Rpsa, Rragd, Sars1,
Sclt1, Septin11, Septin9, Sesn2, Shmt2, Slc1a4, Slc39a11, Slc3a2, Slc44a1, Slc6a9, Slc7a1, Slc7a3, Slc7a5, Smad6, Smyd3, Soat2, Sox12, Src, Strbp, Stxbp6, Suclg2, Taf15, Tars1, Tbpl1, Tcf19, Tead1,
Tfb1m, Timeless, Tmeff1, Tmem109, Tmem154, Tnfsf8, Traf6, Trib3, Tubb5, Ulbp1, Usp22, Usp27x, Vrk1, Whrn, Wls, Wnt10b, Xcl1, Xpot, Rad51, Yars1, Zcwpw1, Zfp706, Zfpm1, Zwilch

Down-regulated or lower (250):
1600014C10Rik, Abca7, Abhd14b, Abhd15, Ablim1, Abtb1, Acp3, Adamtsl4, Adcy4, Aff3, Ahr, AI467606, Apol7b, Apol7e, Arel1, Arhgap12, Arhgap18, Arhgap45, Armcx3, Atg2a, Atp10d, Atp2a3, Atp2b4, Bambi-ps1, Bcl6,
Ccng2, Cd101, Cd28, Cd33, Cdc14b, Cdkn1b, Cep97, Chd7, Clec2d, Clstn3, Cpm, Cracr2a, Crtc3, Cst7, Ctla2b, Ctla4, Cxcr1, Cyp2s1, Daw1, Ddi2, Ddr1, Dgat1, Dgka, Dmac2, Dnah12,
Dnm3, Dock2, Dok2, Dpp4, Dst, Ecm1, Efemp2, Elovl6, Emb, Epcip, Ets1, Fam20a, Fgd1, Flnb, Flot1, Fosl2, Frmd4b, Galnt12, Gdf11, Ggt5, Gimap1, Gimap4, Gimap6, Gja1, Gja3,
Gja5, Gli3, Gm10392, Gm11346, GM17555, Gm8369, Gmfg, Gngt2, Golm1, Gpr132, Gpr15, Gpr171, Gpr18, Gprc5a, Gpsm3, Gramd1a, Gramd2b, Grina, Grk6, Gsn, Gvin1, Gvin2, Gzma, Gzmb, Hic1,
Hid1, Hif1a, Dap, Ifi27l2a, Igf1r, Iglon5, Il16, Il17a, Il17f, Il17ra, Il17re, Il7r, Iqgap2, Irf4, Itga4, Itm2a, Iyd, Kat6b, Kif1b, Kif21b, Klhl6, Klrd1, L1cam, Lag3, Lax1,
Ldhd, Lgmn, Lgr4, Lilrb4b, Lpin1, Lpxn, Lsp1, Ltb4r1, Ly6a, Madd, Maged1, Malt1, Man2a1, Map3k5, Map4k4, Mapre3, Matk, mt-Co3, mt-Cytb, Myo10, Myo1f, Myo3b, Myo6, Nabp1, Nav2,
Neb, Neu1, Neu3, Neurl3, Nipal1, Cnp, Nsd3, Nxpe3, Orai2, Paqr8, Pcyt1b, Pde2a, Pde3b, Pdpn, Picalm, Pik3cd, Pik3ip1, Piwil2, Plekhf1, Plekhg2, Plekho1, Plscr4, Pmaip1, Pnpla7, Pou2af3,
Ppp1r14c, Prkcq, Prnp, Prss12, Ptprc, Rasal3, Rdh12, Rin3, Ripor2, Rnf145, Rnf19a, Rnf208, Rorc, Rps6ka3, Runx2, S1pr1, S1pr4, Samhd1, Sash3, Sat1, Satb1, Sbno2, Scml4, Sec24d, Selenop,
Sell, Selplg, Sema4f, Sema4g, Serpinb1a, Sesn3, Setx, Sh2d1a, Sh3pxd2b, Skap2, Slamf6, Slc26a11, Slfn1, Smad5, Socs3, Spred3, Srgap1, Ssh2, Stat4, Syne1, Synpo, Tbc1d10c, Tcf4, Tcf7, Tcn2,
Tcp11l2, Tg, Tgm2, Thada, Ticam1, Tmem71, Tns4, Ttc39b, Ubald1, Ube2h, Ulk1, Unc119b, Usp38, Ust, Vmp1, Vwa1, Wdfy1, Wdpcp, Wdr81, Wwp1, Ypel4, Zap70, Zdhhc18, Zfp36l1, Znrf1

Set: Akba Derivative Ckba Th17-Polarizing GSE122210 1
Study: GSE122210
